Organism: Homo sapiens
Source: Harmonizome dataset Tahoe Therapeutics Tahoe 100M Perturbation Atlas
Set type: drug perturbation
Association: gene-drug perturbation associations by differential expression of gene following drug perturbation
Measurement: gene expression by RNA-seq

Increased expression (100):
GAPDH GPRC5A MT2A CAPRIN2 PSD3 RPS8 BCAR3 ANGPTL4 RPL27 RPS6 P4HB TXNRD1 EZR ATP2B4 SCD TNFRSF6B FMNL2 RPL28 KTN1 APLP2 SQSTM1 ACTG1 KMT2E RPS2 MT1E
WWTR1 RPL37 ENO1 IGF2BP3 POLR2A NFKBIA RPS3 PLEKHA4 RPS10 RPL37A RPS12 HSP90AA1 RTN4 SRRM2 PABPC1 EEF2 RPS27 BNIP3L APP CFLAR RPS29 EREG TFPI JMJD1C ITPR3
YAP1 TNFRSF10D HMGA1 ERC1 BIRC3 GPAT3 PTPN12 CSNK1A1 SHC1 EEF1G ITGB1 GOLGB1 ATP1B3 RPL3 INTS6 LRRFIP1 SPRED2 F2R SLCO4A1 EMP1 CAPN2 CXCL8 BRD2 YBX3 RERE
RPL38 SVIL RPLP2 MACF1 NOCT EIF3A YWHAQ H1-0 SPIRE1 TSC22D2 AKAP12 UAP1 PNN MIDEAS RPL21 VMP1 NCEH1 SRGN RABGEF1 RPS6KA3 IGF2BP2 SUPT6H PLEC HSPA8 DSCAM

Decreased expression (100):
TMSB10, VIM, PTMA, SEMA3A, TP63, HSPA5, TMSB4X, IMMP2L, CD44, CADM2, NUCKS1, SEMA3C, DLG1, TNS3, IL1RAPL1, CENPF, EFNA5, EIF2AK2, EPHA4, CFAP299, SRGAP1, DPYD, TPI1, RIGI, PARP14,
EXOC4, TUBB, RASSF8, HSP90B1, VCL, GBE1, NPM1, PLSCR1, IFIH1, SMG1, ASH1L, ANKIB1, RAB7A, PTK2, ZNF207, UBE2E3, SLCO1B3, SLC25A36, GNAS, ERRFI1, DIAPH3, RAD51B, DPH6, KPNB1, SERPINE1,
TOMM20, LMNA, PNRC1, ATRX, STXBP5, EIF2S3, RPS24, ADAM10, EHBP1, ZMYND8, PIAS2, ZC3HAV1, ZNF217, SMCHD1, TTC28, SP100, RBMX, ARL6IP1, ALDH7A1, MAP3K2, GNGT1, STAT1, NPR2, TUBA1B, TAS2R14,
RPL35A, MT1X, SLC38A2, KMT2A, FAF1, SDK1, DOCK1, CBX3, KDM3A, PDE10A, LRPPRC, TAOK1, SCAMP1, DST, RPL31, EGFR, KLF6, KHSRP, PNPT1, ABCA1, STAG2, HDLBP, CMSS1, PRELID2, CALM2

Set: Cysteamine (hydrochloride)_MIA PaCa-2
Cysteamine (hydrochloride) perturbation in MIA PaCa-2 cell line (Tahoe Therapeutics)
